Organism: Homo sapiens
Source: Harmonizome dataset LINCS L1000 CMAP CRISPR Knockout Consensus Signatures
Set type: gene perturbation
Association: gene-gene associations by differential expression of gene A following perturbation of gene B
Measurement: gene expression by L1000 assay

Increased expression (250):
TATDN2, IFI27, TFF1, PLA2G2A, BIRC3, TSPAN8, C7, S100P, IL32, USP7, C1R, CAV1, C1S, BST2, SPARCL1, XK, CHAC1, FABP4, AGR2, AKAP12, DNAJA3, VWF, MX1, SLC16A1, GIMAP6,
MSLN, FRZB, ACKR1, HERC5, JCHAIN, SERPINE2, SMC1A, ISG20, WFDC2, LSM5, PSAT1, ADH1B, NELL2, GCH1, MFAP4, LGALS13, BEX3, GRK5, RHOB, ASH2L, SELE, IFITM1, ASNS, CASP10, ARHGEF3,
KYNU, NID1, CLU, TCF21, SULT1C2, CA2, ZEB1, GPX3, SRPX, FABP1, CXCL11, LGALS3BP, CD36, TSPAN7, ABCA8, DNAJB1, CFH, FBLN5, LTB, RIGI, CARMIL1, SLC6A8, TRIM14, SOCS1, GATA6,
IGF1, ISG15, DDX60, AQP3, NEDD9, STOM, P2RY14, L1CAM, GZMA, ERAP2, COG2, TGFBR2, TFDP2, ALDH1A1, ENO2, F2RL1, IL15, NEFH, IFI44, ODC1, LAPTM4B, IFI44L, IL13RA2, DES, MAOB,
SYNPO, SAMHD1, ID1, IGFBP2, GIMAP4, FGL2, EPHB2, IARS1, EIF4EBP1, GPR65, FXYD3, PSAP, IDH3A, DEPP1, LY96, NAT1, MMP10, MECOM, JAM3, HSPB8, CFD, PALLD, PBK, ARG1, MX2,
RSAD2, CD2, SORBS1, AQP1, FERMT1, IDE, WARS1, TNFAIP3, PI3, IL2RG, RRP15, MMD, GPRC5A, IFIT3, ITK, SYNGR3, SLAMF7, TUBB6, EEF1A2, PDE2A, SLC35A3, TMEM100, PCK1, SNX10, CCL20,
IL6ST, WFDC1, ABCG2, PLTP, NUCKS1, ELL2, MS4A4A, ADPRM, RHOF, MT1F, CD40, OGN, PREPL, PCSK6, AKR1B10, GPX2, SLC27A2, PNMA1, FABP5, AOC3, FAR2, TNXB, CTSS, GUCY2C, EMC3,
CALCOCO2, ACOT7, NDNF, DDIT4, GPC3, SIAH2, CSRP1, GANAB, CHRDL1, FILIP1L, NUP37, PRDX2, HACD3, NPY1R, NR4A2, TAP1, TXNDC9, MICB, CFB, CXCL2, TMOD1, HCCS, MOCOS, TMSB15A, CPVL,
WT1, PIP4K2A, BAD, COL14A1, CTH, PRKACB, NR2F2, CD27, ACP5, GBP1, CST3, NSG1, CXCL3, PPARG, RTP4, SERPINB8, HTR2B, CD8A, CLEC2B, CAPN7, ATF3, INTS7, FAM107A, TMEM50B, PIR,
AGT, COG5, COL4A2, MRPL42, SPOCK2, ITIH5, CSRP3, IFI16, ITGA6, MYO1C, ROBO1, TAPBPL, SERPING1, OAS1, ST13, FCGBP, CDC42, COL9A3, PPM1D, HCP5, NOC3L, YME1L1, CLIC2, AK4, CD3D

Decreased expression (250):
GNAS CTNND1 S100A8 RPS4Y1 DSP KDM5D BLNK TIMM22 NFATC3 S100A9 POSTN LYN PEG10 FARP1 IPO13 CHI3L1 DDAH1 SPOCK1 KRT19 VTCN1 TACSTD2 PROM1 EIF1AY LIMCH1 LAT2
DDX3Y PSD3 CLEC11A VCAN KRT7 SCPEP1 EYA2 PTPRE KCNJ16 IGLL1 ASPH PCP4 GOLGA8A WSB1 PERP QPCT MYO6 SIRT3 P4HTM LGR4 VPREB1 DKK1 PABPC4 RNF128 GAS1
PDE4DIP DKFZP586I1420 NEAT1 CRABP2 KCNS3 RHBDF1 FGF1 INHBB ZFP36L1 NEBL SLC17A7 FBN2 RGS4 FTH1 GAA AUTS2 RUFY2 SERPINA1 KCNJ15 PUF60 KIAA0930 NXN AGAP1 ENOPH1 GLS
B4GALT6 LHPP PTPN13 LAMB1 ZNF107 CYP1B1 TWIST1 SNRNP70 XYLT1 DDR2 KCNN2 CEL PLXND1 RSRP1 MAP7 SMARCA1 STK39 PTN ENTREP1 CYTL1 ZFHX4 PNN CST6 HOXC10 ZNF117
CIAO3 MAP9 MXRA5 APOD ZNF83 PTPRD PNMA8A TIMP3 S100A7 MXRA7 YBX3 H1-0 PLXNB2 ZNF415 DTX4 ZNF43 COMT CTSZ SMAD7 ADCY2 MME PLOD2 PNISR WASF1 MB
RAMP1 SGK1 LOX ECM1 LTF LDHA FAM168A MAPK13 ZNF331 PKD2 MMP9 LRRC15 MXRA8 IRX5 PILRB APLP2 ACADVL HMGB3 EFHD1 CAMK2B STUB1 STK26 MBD2 H2AX SCD5
RGS3 TTC3 ANPEP FZD2 DBN1 DNAJC15 NSUN5P1 LUC7L FPR1 USP9Y RGL2 MPST ADCY1 PENK CA11 HOPX CACNA1D CSAD EPS8L2 KRTAP1-1 SC5D INHBA NPIPB3 PLK2 MMP13
CDC20 EYA1 SLC25A14 SHISAL1 SGSM2 ARMCX1 RAB25 SCRIB FBXW7 NME5 SLC34A2 POLR2J4 USP25 COLEC12 USP32P2 SLC6A1 GJA1 NBEAL2 JUP PCOLCE EFHD2 MACROD1 COMP TNK2 CAMP
FGB MPO AREG MS4A1 PLS3 SLC75A1 LDOC1 WDFY3 ACSL1 ALOX5 BAMBI EREG YBX1 TNFAIP6 SLBP ENGASE DOK5 ABCC3 NPY HIP1R OLFML3 VPREB3 WLS TGIF1 BCL3
TTTY15 POLR2L DLG3 MAGED1 PFN2 GUCY1A1 SFTPB GRIA3 GPNMB ZDHHC6 S100A2 NUDCD3 KIF1A SIX2 ANKRD10 EPHX1 ASPN SLC29A1 VEGFA ZNF580 ADAM9 HOXC6 EFNA5 MACROH2A1 VARS1

Gene list: ZNF300
zinc finger protein 300. The protein encoded by this gene is a C2H2-type zinc finger DNA binding protein and likely transcriptional regulator. The function of this protein is not yet known. Three transcript variants encoding different isoforms have been found for this gene.[provided by RefSeq, Mar 2010] (NCBI Entrez Gene Database, 91975)
Link: https://ncbi.nlm.nih.gov/gene/91975
